CPC020 PC3 24H-mercaptopurine-10.0
Homo sapiens, Enrichr library LINCS L1000 Chem Pert

Set type: genes differentially expressed after treatment with a drug or compound
Resource: https://clue.io/

Up-regulated or higher (58):
- ABCA1 (ATP binding cassette subfamily A member 1)
- ADCY2 (adenylate cyclase 2)
- ADCYAP1 (adenylate cyclase activating polypeptide 1)
- ADH5 (alcohol dehydrogenase 5 (class III), chi polypeptide)
- ANP32A (acidic nuclear phosphoprotein 32 family member A)
- AP1S1 (adaptor related protein complex 1 subunit sigma 1)
- AP2S1 (adaptor related protein complex 2 subunit sigma 1)
- B3GALT4 (beta-1,3-galactosyltransferase 4)
- C5 (complement C5)
- CASKIN2 (CASK interacting protein 2)
- CASP6 (caspase 6)
- CBLL1 (Cbl proto-oncogene like 1)
- CCL25 (C-C motif chemokine ligand 25)
- CCND2 (cyclin D2)
- CD40 (CD40 molecule)
- CDC25B (cell division cycle 25B)
- CDH3 (cadherin 3)
- CFH (complement factor H)
- CLDN7 (claudin 7)
- CRCP (CGRP receptor component)
- DDB1 (damage specific DNA binding protein 1)
- DICER1 (dicer 1, ribonuclease III)
- DOCK9 (dedicator of cytokinesis 9)
- DPM2 (dolichyl-phosphate mannosyltransferase subunit 2, regulatory)
- DPP3 (dipeptidyl peptidase 3)
- EDA (ectodysplasin A)
- EDEM3 (ER degradation enhancing alpha-mannosidase like protein 3)
- ENDOU (endonuclease, poly(U) specific)
- ERLIN1 (ER lipid raft associated 1)
- FN1 (fibronectin 1)
- FOXC2 (forkhead box C2)
- GEMIN4 (gem nuclear organelle associated protein 4)
- GLRA2 (glycine receptor alpha 2)
- GRB10 (growth factor receptor bound protein 10)
- GREM2 (gremlin 2, DAN family BMP antagonist)
- GRIK1 (glutamate ionotropic receptor kainate type subunit 1)
- GYPA (glycophorin A (MNS blood group))
- HEMK1 (HemK methyltransferase 1, mitochondrial release factors N(5)-glutamine)
- HNF4G (hepatocyte nuclear factor 4 gamma)
- HSD17B11 (hydroxysteroid 17-beta dehydrogenase 11)
- IKZF1 (IKAROS family zinc finger 1)
- IQGAP1 (IQ motif containing GTPase activating protein 1)
- IRF5 (interferon regulatory factor 5)
- LIG3 (DNA ligase 3)
- NUBP2 (NUBP iron-sulfur cluster assembly factor 2, cytosolic)
- OGFRL1 (opioid growth factor receptor like 1)
- PKP3 (plakophilin 3)
- PSMG1 (proteasome assembly chaperone 1)
- PTPRC (protein tyrosine phosphatase receptor type C)
- RAD50 (RAD50 double strand break repair protein)
- RNF167 (ring finger protein 167)
- SLC27A3 (solute carrier family 27 member 3)
- SMC1A (structural maintenance of chromosomes 1A)
- SNCA (synuclein alpha)
- TBC1D1 (TBC1 domain family member 1)
- TM4SF1 (transmembrane 4 L six family member 1)
- UBE2C (ubiquitin conjugating enzyme E2 C)
- VWA7 (von Willebrand factor A domain containing 7)

Down-regulated or lower (58):
- ADAM17 (ADAM metallopeptidase domain 17)
- ADK (adenosine kinase)
- AFM (afamin)
- ALOX5AP (arachidonate 5-lipoxygenase activating protein)
- ARAP2 (ArfGAP with RhoGAP domain, ankyrin repeat and PH domain 2)
- ARFIP2 (ARF interacting protein 2)
- ARHGAP33 (Rho GTPase activating protein 33)
- ATP2A3 (ATPase sarcoplasmic/endoplasmic reticulum Ca2+ transporting 3)
- ATP6V1C1 (ATPase H+ transporting V1 subunit C1)
- AURKA (aurora kinase A)
- BABAM2 (BRISC and BRCA1 A complex member 2)
- BEND5 (BEN domain containing 5)
- BTD (biotinidase)
- CD80 (CD80 molecule)
- CDC42 (cell division cycle 42)
- CHD3 (chromodomain helicase DNA binding protein 3)
- CHRNG (cholinergic receptor nicotinic gamma subunit)
- CLEC7A (C-type lectin domain containing 7A)
- CLN3 (CLN3 lysosomal/endosomal transmembrane protein, battenin)
- CNOT7 (CCR4-NOT transcription complex subunit 7)
- COPB2 (coat protein complex I subunit beta 2)
- COPS7B (COP9 signalosome subunit 7B)
- CRYZL1 (crystallin zeta like 1)
- CSGALNACT2 (chondroitin sulfate N-acetylgalactosaminyltransferase 2)
- CTSE (cathepsin E)
- CTTN (cortactin)
- CUL4A (cullin 4A)
- DAG1 (dystroglycan 1)
- DEGS1 (delta 4-desaturase, sphingolipid 1)
- DSP (desmoplakin)
- EFCAB11 (EF-hand calcium binding domain 11)
- EIF5A (eukaryotic translation initiation factor 5A)
- ELK4 (ETS transcription factor ELK4)
- EPAS1 (endothelial PAS domain protein 1)
- FGF18 (fibroblast growth factor 18)
- FKBP1A (FKBP prolyl isomerase 1A)
- GADD45B (growth arrest and DNA damage inducible beta)
- GAP43 (growth associated protein 43)
- GATA2 (GATA binding protein 2)
- GPR161 (G protein-coupled receptor 161)
- HBB (hemoglobin subunit beta)
- HMG20B (high mobility group 20B)
- IFFO1 (intermediate filament family orphan 1)
- IGF2R (insulin like growth factor 2 receptor)
- MAMLD1 (mastermind like domain containing 1)
- MOG (myelin oligodendrocyte glycoprotein)
- MPP3 (MAGUK p55 scaffold protein 3)
- MTCL1 (microtubule crosslinking factor 1)
- MTERF3 (mitochondrial transcription termination factor 3)
- OXCT1 (3-oxoacid CoA-transferase 1)
- P2RY13 (purinergic receptor P2Y13)
- PTPRA (protein tyrosine phosphatase receptor type A)
- RECK (reversion inducing cysteine rich protein with kazal motifs)
- RPS16 (ribosomal protein S16)
- SEC61A2 (SEC61 translocon subunit alpha 2)
- SNTB2 (syntrophin beta 2)
- STAT5B (signal transducer and activator of transcription 5B)
- TRAPPC6A (trafficking protein particle complex subunit 6A)
